Organism: Homo sapiens
Source: CM4AI KOLF21J CRISPRi Gene Perturbation Atlas, Harmonizome

Up-regulated genes (213):
AADACL3, ADAMTS18, ADGRD1, ADGRG3, ADH1A, AKNAD1, ALOX15, AMIGO1, ANGPTL1, ANKRD46, ANKRD53, ANXA1, ANXA13, AP3M1, ARFIP2, ARL14EPL, ARMCX5-GPRASP2, ATP13A5, AWAT1, BARHL1, BHLHE40, BRD8, BTF3L4, C10orf90, C17orf107,
C19orf67, C2orf80, C8G, CAGE1, CASQ2, CBLN3, CCDC80, CD14, CDH10, CFAP96, CFP, CIITA, CIMIP4, CKM, CLDN16, CLEC19A, CLEC7A, CNNM1, COL17A1, CRYBG3, CSNK2B, CXCL16, CYP2A6, CYSLTR1, DEGS2,
DMAC2, DMRTC1, DMRTC1B, EGFLAM, EIF4A2, EPGN, EXTL1, FABP1, FAM216B, FGD2, FHDC1, FLT3LG, FOLR1, FTO, FUT3, GAGE12J, GCSAM, GDNF, GEMIN2, GFRA2, GNG8, GOLGA8J, GPR6, GPR68, GPR88,
GPRC5D, GSTT2B, H1-1, H3C10, HBA1, HK2, IFI16, IFNE, IFRD2, IFT140, IFT22, IGFALS, IL23A, IMPDH1, INCA1, IP6K3, ITGBL1, ITPKA, KANK3, KCNK7, KCNS2, KLK15, KRT72, LCN1, LGALS14,
LHX2, LIPE, LIPH, LRRC15, LRRIQ1, LTF, LY6L, LYLDT1, MAML1, MBLAC1, MCOLN2, MDFIC2, MICALL2, MIOX, MKLN1, MMP2, MS4A4A, MTNR1B, MUTYH, MYL4, NCOA4, NDUFS4, NECTIN4, NEUROD2, NLRP3,
NMUR2, NT5C1B, NUTM2B, NUTM2F, OIT3, OLIG1, OR14A16, OR14A2, OR1D2, OTP, OVOL3, PATE2, PAX5, PCDHB12, PCDHGA4, PDILT, PEAK3, PITX3, PKP1, PNPLA1, PPP1R3A, PROSER3, PROZ, PRR4, PRSS33,
PTGER3, PTPN20, RAB20, RAB5A, RNASEL, RNF31, RNFT1, RPTOR, SAA4, SCG2, SCNN1G, SDAD1, SEC62, SFTA2, SGPP2, SLC22A13, SLC22A24, SLC25A5, SLC29A4, SLC2A5, SLC36A3, SLC46A2, SLC5A11, SLC6A4, SMIM22,
SP7, SPAAR, SPEG, SPMIP1, SPRR2G, STX4, SULT1B1, SULT1C3, SUPT20H, SYNE3, TEX36, TG, THEM5, THSD1, TM2D2, TMCO6, TMDD1, TMEM117, TMEM132C, TMEM225B, TRIM74, TRPM1, TRPM5, TSC22D3, TUG1,
TXLNG, UBE4A, UCN, UTS2, VPREB3, VSX1, VTCN1, VXN, WEE2, WNK4, WNT9B, ZBTB2, ZFP92

Silenced gene: THAP8
